Gene set: AD-42-VF57_0.1uM
Species: Homo sapiens
Database: Harmonizome dataset NIBR DRUG-seq U2OS MoA Box Gene Expression Profiles
Description: Dose=0.1uM, [[[[(2R,3S,4R,5R)-5-(6-amino-2-propylsulfanylpurin-9-yl)-3,4-dihydroxyoxolan-2-yl]methoxy-hydroxyphosphoryl]oxy-hydroxyphosphoryl]-dichloromethyl]phosphonic acid, P2RY12 (P2T) Antagonists targeting P2RY12 (Novartis, 5310954)
Link: https://pubchem.ncbi.nlm.nih.gov/compound/5310954
Set type: drug perturbation
Association: gene-drug perturbation associations by differential expression of gene following drug perturbation
Measurement: gene expression by RNA-seq

Increased expression (2):
PPDPF, PLD6
